# smad7 experiment 281

Organism: Mus musculus
Source: LncRNA2Target, expression changes after lncRNA knockdown or overexpression

Genes that go up (6):
- 2610027F03Rik (RIKEN cDNA 2610027F03 gene)
- Adad1 (adenosine deaminase domain containing 1)
- A330043C09Rik (RIKEN cDNA A330043C09 gene)
- Gm6104 (predicted gene 6104)
- Rpl7a-ps9 (ribosomal protein L7A, pseudogene 9)
- Gm13535 (predicted gene 13535)

Genes that go down (3):
- Galnt14 (polypeptide N-acetylgalactosaminyltransferase 14)
- Or51r1 (olfactory receptor family 51 subfamily R member 1)
- Rasef (RAS and EF hand domain containing)
